# MGS47 Human skel muscle DMD v ctl PMID 11121445

Organism: Homo sapiens
Source: Enrichr library SysMyo Muscle Gene Sets
Set type: genes differentially expressed in disease samples or models against controls
Resource: http://sys-myo.rhcloud.com/

Down-regulated or lower (157):
EIF1AX, LUZP1, TSPAN8, PLN, LMOD1, ACVRL1, SEC14L2, SLC1A6, GLUL, PAIP2B, PARVB, TNK2, PTPN3, XRCC6, MRPL23, DCHS1, SOX2, KIF22, CNKSR1, MAN2A2, DUSP3, TPT1, PRPF19, NRF1, GCAT,
ZBTB16, DEPDC5, ETFB, ATP5LATP1A2, COL11A2, PTP4A2, CUL5, RTN4, NFIB, SULT2B1, GNA11, SH2B2, CAMK2B, POLR2J, SFSWAP, SATB1DHRS12, ALDH2, MAPKAPK3, SERBP1, KEAP1, COPS3, PURA, MLXIP, ST3GAL1, KARS1,
CAV3, UBE2G1, MNAT1, EFNA2, ZNF710, SSPN, BLK, CD59, EVX1, FAM50B, SPTB, LARP1, ATP5F1D, MTA1, RBM38, ANK1, FH, SLC6A5, AQP4, EPM2A, CPT1B, HOXD13, AFG3L2, PIP4K2B, NDUFA7,
NKX2-8, IDO1, EIF1, NCOA1, GSTT1, KLF9, GADD45G, RPL23A, MT1X, CUL1, HMGCL, ENSA, MFN2, CYC1, ECH1, AKR1B1, COX7A1, ECI1, GDF1, DNPH1, SPHAR, SPAG7, RASA4, LMO1, SYN1,
WT1-AS, UCKL1, STAMBP, CRADD, KLK3, SYN3, RXRA, CERS1GSK3A, LAPTM4B, RAC1, ATP5F1B, SYNE2, GPD1L, CELSR1, KRT81, MINAR1, FEZ1, VDAC1P1, PITX3, GRB10, RAD23A, AK2, CAMK2G, SLC25A36, CS,
EIF3K, COX8A, QKI, DNAJB5, NR2F6, NDUFB7, SOX1, VDAC1, WNT4, PITX2, PPP1R1A, DDT, DNASE1, PAEP, PCBP1, ESR2, VEGFA, SNTA1, DMD, BAX, HYAL1, DYRK1B, CSNK1E, ATP2C2, TRPC1,
MCCC2, RPL3L, GOT2, RAF1, BLVRB, PRKCQ, RAB4A

Study: PMID:11121445
